Organism: Homo sapiens
Source: Enrichr library RNAseq Automatic GEO Signatures Human
Set type: genes differentially expressed between conditions of a GEO RNA-seq study

Up-regulated or higher (250):
OAS3, IGHV3-33, FAM13B, EXOG, MORF4L2, DOCK9, SLC37A1, GPAM, ZBTB33, HEATR3, ZNF45, SLC19A1, H2BC4, TMEM63A, SPTBN5, TOMM40L, GOLM1, LECT2, LPGAT1, SNX20, ENTPD7, NDUFAF6, GBF1, GREB1L, PLIN2,
GALNT18, PLBD1, TSPAN3, C5orf24, SSBP2, MPC1, SRSF7, SEC14L4, MMP9, FGR, GLYR1, GPD1, FBXO44, KLHL23, HSPH1, DNM1L, SLA, SRD5A2, EMILIN2, UNC5CL, NIBAN3, FAABTP, ME2, THAP10, ZNF382,
CD300C, TTC7B, CYP4F22, APOL3, TP53I3, PARP9, NIBAN1, COPB2, HMGB3, ABHD2, COQ2, TSC22D1, VAV2, CABLES2, RNF213, XK, ITPK1, AMPD3, RAB1A, VPS41, TARBP1, ZDHHC2, FRY, WWC1, AMMECR1,
WNT11, NIN, LGALS2, KCNJ5, RBM3, NFATC2, SELENOT, CACNA1D, NEBL, ADSS1, ZNFX1, BMF, SERPINE1, ZNF710, SYT7, EDAR, RTN4IP1, TMEM268, ERBB2, ARPC5, ISM1, MPZL2, KDM8, EPHB6, TNFAIP8,
ALDH18A1, RTN4RL1, TAGLN2, FKBP15, PSTPIP1, SGCE, HBB, RBBP9, PPP1R3C, CD83, PCDHGB4, CNTNAP2, SSR3, CAMK1D, GSDME, SGK1, LILRB3, INTS7, INHBC, DOK6, INHBE, OPTN, SFPQ, POU2F2, SLC16A14,
PPIF, UGT2A3, SMPD3, SVOP, MTND6P4, YWHAZ, PLIN4, RET, NCAM2, MTHFD1L, MLXIP, CLPTM1L, PLCG1, APH1B, TRIM22, PDSS1, FAM78A, NTN3, AVPR1A, COL5A3, FAM222A, DNMT1, PTPRU, TCAP, ATP8B4,
SLC22A7, LRP2, MSN, TP53INP1, OLFM2, EPHA1, B3GLCT, ATP10D, RAPGEFL1, MYO5A, GHR, FNDC5, CPA3, RFTN1, IP6K3, RFX5, FASN, TXLNA, SYT9, CPSF2, SGCB, CEP78, CAND2, CCZ1, TCHP,
FBXO2, SRSF3, TMEM154, PDE12, SEC16A, VPS13D, OSBPL11, NTAN1, SYNRG, JAML, ATG4A, LRRC19, FAM199X, ACAT1, FKBP14, GFRA1, LACC1, NAV1, ARF4, FOCAD, NUP62, FAM231D, PNPT1, TRPM8, NAA35,
PPP1R3B, GSTCD, PYHIN1, CLEC7A, AJUBA, ATF5, MAL2, MACROH2A2, CYB561, EPPK1, TPSB2, POLR1A, ZNF549, UBFD1, MAP4K2, CD300E, NAIP, SEC24C, GASK1A, APBB1IP, PSME3, ATG4B, PNPLA3, PEG10, CRP,
CLGN, TMED6, IGSF9, MID1IP1, SYT12, CDK12, MYO1E, MANF, LIPG, SGPP1, DHX33, TPSAB1, FCAMR, PRKCE, PITPNM2, TYMP, FBXO17, BIRC3, EEIG1, DNAJC22, ITGA6, RASEF, UGGT1, CRCP, CARS1

Down-regulated or lower (250):
A2M AASS ABCB6 ACMSD ACOT6 ACVR1C ADI1 AHCY AHDC1 AIP AKR7A3 ALDH1A1 AMDHD1 AMN1 AMOTL2 AMY2B APOF ARHGEF26 ARRB1 ASS1 ASS1P2 BAIAP2L1 BAMBI BCL2L13 BLMH
BLVRB BOK BTBD2 BX842568.2 C15orf61 C1orf21 CA14 CA2 CAPN3 CARS2 CCDC196 CCDC8 CCNB1IP1 CD4 CDH23 CDIPT CDK18 CDKN1C CEACAM1 CENPV CLDN14 CLDN23 CLPP CLRN3 CMBL
CNKSR2 CNNM2 CNPY3 CSDE1 CTH CTNNBL1 CYFIP2 CYP1A1 CYP1A2 CYP2A7 CYP2B7P CYP39A1 DAG1 DIRAS3 DNAJC12 DNAJC19 DNAJC25 DNALI1 DNASE2 DNM1 DOK4 ECE1 EFCAB12 EIF4EBP3 EIF5
EIF5A2 ELN ERLIN1 ETNK2 FAM171A1 FAM9B FBXO21 FBXO31 FBXO46 FGFR4 FGGY FGL1 FKBP5 FOXO4 GALM GAMT GCAT GCDH GCLM GID8 GLRX5 GLYAT GLYCTK GNMT GOT1
GPR137B GPR162 GPT GRHPR GRTP1 GSTA7P GTPBP6 HAAO HAUS4 HERC5 HEY2 HGD HIRIP3 HRG HSD17B11 HTATIP2 IGFBP1 IGFBP2 IGSF8 IL17RB IL20RB IMP3 ING1 JAKMIP2 KCNK1
KIAA0040 KIAA1191 LARGE1 LBR LEPR LURAP1L MAFK MAN1C1 MAST1 MAT1A METTL27 MOSPD3 MRPL37 MRPL40 MTHFD1 MUC3A MYO15B MYO16 MYOM1 NCS1 NFATC3 NMT2 NPC1 NR1I3 NUDT9
OPN3 OXNAD1 P4HA1 PACSIN3 PANX2 PC PCBP2 PCDH20 PCK1 PDK2 PELI3 PHF8 PHLPP1 PLEKHA4 PMM1 POLR2C PPARGC1A PRDX6 PTCH1 PTPN9 PTPRH RAB11FIP4 RAB40B RAMP1 RASGRP2
RASL10B RBMS1 RDH12 REPS1 RETREG1 RIDA RP11-480I12.9 RTEL1-TNFRSF6B SACK1D SAT2 SCLY SEMA6C SESTD1 SH3RF2 SHBG SIGLEC5 SIMC1 SKAP1 SLC10A1 SLC16A1 SLC16A4 SLC17A1 SLC17A3 SLC1A2 SLC23A2
SLC25A18 SLC27A5 SLC2A12 SLC38A3 SLC51A SLC67A1-AS SLC6A13 SLC7A2 SLCO1A2 SNAI2 SOCS2 SORBS3 SORD SPOUT1 SSBP3 ST3GAL1 ST6GALNAC6 STK40 SUGCT SULT1A1 SULT1A2 TBC1D10A TBC1D2 TBL1X TCF7L1
TENT5C TFCP2L1 TGFB1I1 TLN2 TM2D3 TM4SF4 TMCO6 TMEM120A TMEM86B TMT1B TPCN2 TUBA4A UBE2E2 UBE2R2 UGT1A3 UROC1 USH1C VIL1 VSTM4 WBP1L WLS YPEL3 ZHX3 ZNF133 ZNF251

Gene list: Varying Degrees Non-Alcoholic Normal-Weight GSE126848 2
Study: GSE126848
